Organism: Homo sapiens
Source: Harmonizome dataset Carcinogenome Chemical Perturbation Carcinogenicity Signatures
Set type: small molecule perturbation
Association: gene-small molecule perturbation associations by differential expression of gene following small molecule perturbation
Measurement: gene expression by L1000 assay

Increased expression (26):
ABCC5 UBQLN2 LOC122526780 MAMLD1 TIAM1 PNKP CHMP6 KLHL21 CHEK2 DHX29 HOXA10 BACE2 E2F2 CBR3 CIAO3 DYNLT3 NOSIP STIMATE ADGRE5 NUDT9 KCNK1 NFATC4 CYCS PIH1D1 LRP3
GARRE1

Decreased expression (27):
IARS2, CASP7, SLC7A5, PCNA, NCK1, HERPUD1, ST6GALNAC2, LDHD, CDKN1B, FAIM, ADI1, DNAJA3, CCNB2, NT5DC2, ABL1, CD58, ZW10, STMN1, MAPK13, SESN1, ARID5B, NGRN, ALKBH1, PGM1, NVL,
RRP12, EGF

Gene list: CRCGN012_HEPG2_24H:G23
endosulfan 2.5 um perturbation at 24 h in HEPG2 (Carcinogenome)
